Organism: Homo sapiens
Source: Enrichr library LINCS L1000 Chem Pert
Set type: genes differentially expressed after treatment with a drug or compound
Resource: https://clue.io/

Up-regulated or higher (129):
ABCA1 AHNAK2 AKAP12 AKR1C1 AKR1C2 AKR1C3 AMDHD2 ANO1 ANPEP ATP9A BST2 CAPG CAPN3 CCND1 CD55 CDCP1 CDK17 CFB CFD CHPT1 CLEC2B CTSB CTSK CTSL DDIT3
DDIT4 DDX60 DIO1 DPP4 DUSP4 DUSP6 EEIG1 EPAS1 F2RL1 FCGBP FOSL1 FTH1 GAB2 GAL GDF15 GLDC GLRX GNG11 GNPDA1 GRB10 GRN HERC5 HERC6 HLA-E HMGA1
HMGA2 HMOX1 HSPA1A HSPA6 HSPH1 HTATIP2 IFI27 IFI35 IFI44 IFI44L IFI6 IFIH1 IFIT1 IFIT3 IFITM1 IL6ST IRF7 ISG15 ISG20 KYNU LAP3 LXN LY96 MAN1C1 MAP1B
MAP4K4 MAST4 MECOM MX1 MX2 NAMPT NAV2 NMI NPC1 NQO1 NRCAM NT5E OAS1 OAS2 OAS3 PARP12 PERP PHF11 PHGDH PHLDA1 PIR PLAU PLIN2 PLPP2 PLSCR1
PLXNC1 PMAIP1 PSMB8 PSMB9 RIGI RNF128 RSAD2 S100P SERPINB5 SLC16A6 SLC20A1 SLC7A11 SLPI SPATS2L SQSTM1 SRPX STAT1 STX3 TBC1D8 TGFBR2 THBD TM4SF1 TRIM22 TXNRD1 VAT1
VNN1 WARS1 XAF1 ZEB1

Down-regulated or lower (75):
- ACTA2 (actin alpha 2, smooth muscle)
- ANXA6 (annexin A6)
- BEX1 (brain expressed X-linked 1)
- BIRC5 (baculoviral IAP repeat containing 5)
- CADM1 (cell adhesion molecule 1)
- CAPZB (capping actin protein of muscle Z-line subunit beta)
- CCDC92 (coiled-coil domain containing 92)
- CCL2 (C-C motif chemokine ligand 2)
- CCL20 (C-C motif chemokine ligand 20)
- CCNA2 (cyclin A2)
- CCNB2 (cyclin B2)
- CDKN3 (cyclin dependent kinase inhibitor 3)
- CEACAM6 (CEA cell adhesion molecule 6)
- CFLAR (CASP8 and FADD like apoptosis regulator)
- CKB (creatine kinase B)
- CMAHP (cytidine monophospho-N-acetylneuraminic acid hydroxylase, pseudogene)
- COL5A1 (collagen type V alpha 1 chain)
- CTNNAL1 (catenin alpha like 1)
- DCXR (dicarbonyl and L-xylulose reductase)
- DHCR24 (24-dehydrocholesterol reductase)
- DLGAP5 (DLG associated protein 5)
- ENO1 (enolase 1)
- FHL2 (four and a half LIM domains 2)
- FKBP14 (FKBP prolyl isomerase 14)
- FZD7 (frizzled class receptor 7)
- GSTA4 (glutathione S-transferase alpha 4)
- H2AZ2 (H2A.Z variant histone 2)
- H2BC12 (H2B clustered histone 12)
- HACD2 (3-hydroxyacyl-CoA dehydratase 2)
- HMGCS1 (3-hydroxy-3-methylglutaryl-CoA synthase 1)
- HOPX (HOP homeobox)
- IGFBP3 (insulin like growth factor binding protein 3)
- IGFBP5 (insulin like growth factor binding protein 5)
- KDELR2 (KDEL endoplasmic reticulum protein retention receptor 2)
- KIF20A (kinesin family member 20A)
- LBR (lamin B receptor)
- LDLR (low density lipoprotein receptor)
- LOXL1 (lysyl oxidase like 1)
- LUM (lumican)
- MAGED1 (MAGE family member D1)
- MATN2 (matrilin 2)
- MGP (matrix Gla protein)
- MOK (MOK protein kinase)
- MXRA7 (matrix remodeling associated 7)
- MYH10 (myosin heavy chain 10)
- NFKBIA (NFKB inhibitor alpha)
- NIT1 (nitrilase 1)
- NPR3 (natriuretic peptide receptor 3)
- NREP (neuronal regeneration related protein)
- PLAGL1 (PLAG1 like zinc finger 1)
- PLOD2 (procollagen-lysine,2-oxoglutarate 5-dioxygenase 2)
- PRKCH (protein kinase C eta)
- PRPS1 (phosphoribosyl pyrophosphate synthetase 1)
- PRR7 (proline rich 7, synaptic)
- PXMP2 (peroxisomal membrane protein 2)
- SC5D (sterol-C5-desaturase)
- SCD (stearoyl-CoA desaturase)
- SDC2 (syndecan 2)
- SDHC (succinate dehydrogenase complex subunit C)
- SEPTIN2 (septin 2)
- SKP2 (S-phase kinase associated protein 2)
- SMAD3 (SMAD family member 3)
- SPTSSA (serine palmitoyltransferase small subunit A)
- SQLE (squalene epoxidase)
- TAGLN2 (transgelin 2)
- TIMP3 (TIMP metallopeptidase inhibitor 3)
- TMEM45A (transmembrane protein 45A)
- TMPO (thymopoietin)
- TMSB15A (thymosin beta 15A)
- TOP2A (DNA topoisomerase II alpha)
- TPM1 (tropomyosin 1)
- TSPAN7 (tetraspanin 7)
- TWIST1 (twist family bHLH transcription factor 1)
- UAP1 (UDP-N-acetylglucosamine pyrophosphorylase 1)
- YWHAE (tyrosine 3-monooxygenase/tryptophan 5-monooxygenase activation protein epsilon)

Gene list: LJP007 HA1E 24H-AST1306-10
